Gene set: CPC013 SKB 24H-BRD-K59556282-10.0
Species: Homo sapiens
Database: Enrichr library LINCS L1000 Chem Pert
Set type: genes differentially expressed after treatment with a drug or compound
Resource: https://clue.io/

Up-regulated or higher (21):
CDK10 BCR EDA CPA2 ZSCAN5A CRTAP PTK2B ABHD2 AKAP1 CCNE2 ENSA ECEL1 ASGR1 C5 ITSN1 IMPG1 GYG2 TRAM2 B3GALT2 ZSWIM1 TUBB6

Down-regulated or lower (25):
ABCA5, ABCA6, ANXA7, APOC1, APOE, ARHGAP33, ARHGAP35, ATP5F1D, AURKA, CD47, DCAF8, DENND2D, EHD2, GFPT1, GJD2, LOC1720, NPEPL1, NPHS1, NPHS2, POU4F2, POU4F3, PPID, PRAF2, REEP4, TESK1
